Organism: Homo sapiens
Source: Harmonizome dataset CM4AI KOLF21J CRISPRi Gene Perturbation Atlas
Set type: gene perturbation
Association: gene-gene perturbation associations by differential expression of gene A following perturbation of gene B
Measurement: gene expression by RNA-seq

Increased expression (221):
HTR6, CHRDL2, SLC39A12, APOBEC3A, RP1, SHISA8, GLRA3, CD19, MLC1, TGM6, PNMA5, TNNI1, TUBB1, TRPC7, PDE1B, TEX29, ARHGAP40, EVPL, HIC1, PCDHGB2, ZNF648, SPINK4, TSGA13, PAX3, NCF4,
UMOD, EPPIN, CELF3, TEX13A, SPAM1, OSGIN1, DPEP2, ZIC4, PDYN, RSPO3, RTP5, NMUR1, THEMIS, SPACA4, CHRNB3, PMCH, CRYAA, HMX1, GNG13, KHDC3L, RGPD4, OR5AR1, S100A1, TDRD9, GUCY2F,
TRPV5, GFI1, TMEM132C, LY6S, TAF9B, C20orf202, SAG, XKR3, OR1R1, SELL, GATA2, LTK, SPEM1, GPX5, ASDURF, LITAFD, GLYATL1B, DNAAF6, ELOA2, PCARE, RNF227, SPATA46, CALHM5, LTB, PTH,
SASH3, TRIM60, LIPK, FABP9, FOLR1, EGFLAM, LRRD1, DERPC, ASB15, HPR, IL31RA, OLAH, GKN2, RASAL3, LYLDT1, UBL4B, AWAT1, IL6, GOLGA7B, CD79A, SLC5A1, CDHR5, DRD3, PCDHGA2, SCGB1A1,
SCP2D1, RGR, CROCC2, SLITRK1, MUCL1, USP34, RNF224, VCAM1, CETP, VWA7, CD80, MAGED4B, PLA2G4D, MBOAT4, CRYBB2, HDGFL1, OLFML1, CD5L, UBQLNL, ZNF541, SUPT20HL1, SPATA3, CT55, MRLN, KCNK4,
MAB21L2, KRT3, GLB1, CGB2, EPGN, TEX12, MUC7, RGS13, RAB7B, ROS1, DEFB123, SLN, POU4F1, REG1B, MNX1, ISLR2, MRGPRX3, TSSK1B, SNAI2, PRSS22, CCNA1, BCL2A1, GPR171, CD28, ANGPTL3,
LENEP, MAGEA10, TBX1, PSMA8, TMPRSS12, TEX38, TGM4, TGM7, OR10G3, SCNN1D, ANGPTL6, DMRT2, NCR3, HSD11B1, ANGPTL5, ADAMTS9, SPDYA, EML2, SLC25A4, ZNF561, TEN1, DCUN1D1, SHCBP1, MAP4K1, TMEM74B,
HMGN5, DIP2C, NDUFV1, PDZD9, BIN2, MAGIX, FAM117B, KDM2A, NYNRIN, PPP1R3G, FAM181B, TAGLN3, P2RX2, PARP6, PRMT7, PRKN, RASSF1, PCBP3, RDX, DEUP1, ALKBH2, GRK6, PAFAH2, TSPAN18, ZSCAN18,
NUDT12, PILRB, G3BP2, TMEM8B, OPCML, CDKL2, RNF38, ZNF445, PWP2, AASS, PHF3, HNRNPL, PTN, DGCR2, PLA2G15, CLU, SMIM10L2B, H3C1, ZNG1B, TOR3A, PPP1R18

Decreased expression (97):
PROKR2 ADAM12 CHL1 ASB16 GGTA1 AJM1 OVGP1 TMEM225B IHO1 ASCL5 RLN1 R3HDM4 KRTAP13-4 STAP1 TNFSF10 CPLX4 GRIN2C EPCIP LAIR1 EDC3 CTSF CPNE8-AS1 NOTCH2 MEIS1 B4GALNT2
IZUMO1 TF MZB1 LCNL1 RIMS4 CORIN VENTX NRN1L RHCE DPM1 REPS2 ZMYM3 LIN7C MLST8 TYK2 ZNF253 CTNNA3 HCCS PNRC2 ISYNA1 TAGLN INSL3 CHCT1 VRK2 PRKCI
SOX7 NANOS3 NDUFA1 CHSY1 JPT1 SUFU VPS37C ADAT1 SMTNL2 ATP5MK SLC7A11 GPNMB SEC23A CIITA H2BC26 FNIP1 INKA1 GABRD PLPPR2 PSMB4 NAALAD2 RCAN2 KHDRBS2 H3-3A DDT
RABL3 NEURL1B NSMCE3 HIF1AN GPBP1 NCAM2 BCAS2 VIT GPAT3 PCSK1 ISCA1 SYNRG SLC22A31 SRPK1 ADIPOR1 TRPM7 DDX11 NR1D1 HSPA8 FAH MYL5 TAC3

Set: CREB3L3
cAMP responsive element binding protein 3-like 3. This gene encodes a member of the basic-leucine zipper family and the AMP-dependent transcription factor family. The encoded protein is localized to the endoplasmic reticulum and acts as a transcription factor activated by cyclic AMP stimulation. The encoded protein binds the cyclic AMP response element (CRE) and the box-B element and has been linked to acute inflammatory response, hepatocellular carcinoma, triglyceride metabolism, and hepcidin expression. Alternative splicing results in multiple transcript variants. [provided by RefSeq, Dec 2012] (NCBI Entrez Gene Database, 84699)
